Organism: Homo sapiens
Source: Harmonizome dataset CMAP Signatures of Differentially Expressed Genes for Small Molecules
Set type: small molecule perturbation
Association: gene-small molecule associations by differential expression of gene following small molecule perturbation
Measurement: gene expression by microarray

Increased expression (100):
TANC2 ABCB6 PHLDB1 DUSP1 CD55 PGLYRP4 DOHH ZNF276 CREM PDZK1 CXCL3 AVPI1 R3HCC1L WHRN SARS2 VAPB STC1 APBB2 MPPE1 MR1 HS1BP3 PLEKHM1 TNFAIP3 ARL15 HERPUD1
CUL7 CDKL3 TNIK C1R EFNA3 CXCL2 YTHDC1 CSGALNACT1 HTR7 CST4 CDKN1C PTP4A1 PDLIM4 CYP27A1 HOXA4 FA2H TNK1 CDK5R1 RABGAP1 GALNT12 TAOK2 NR4A2 ISG20 PPP4R4 KCNMA1
SLC8A1 IGFLR1 PTGES BCL2A1 FOXN3 ABHD6 ZNF358 DIS3 FURIN DDIT4 FKBP8 RECK ZBTB20 SGSM3 GLRX3 SC5D CADM3 SEMA3F IL15 GMEB1 DDIT3 PRELID3A AP1S1 SMOX PPP5C
CTH MAP7 CRELD1 DMBT1 NRTN SPATA2L OASL CDH15 DLC1 SMIM7 MAP2K6 HNRNPD PLSCR4 GRAMD1B IL6 KRT6B SUGP1 PKP3 CACNB3 DHODH PBXIP1 TRIB3 IL11 ITPR1 ZNF606

Decreased expression (100):
ADGRF1, ADORA2B, ADRB2, ALPK1, AMIGO2, APOL6, ASPM, C11orf68, CABYR, CCN2, CCNA2, CCNB1, CCNB2, CDC20, CDC25B, CDC42EP1, CDCA3, CDCA8, CDH7, CDK3, CDK6, CDK9, CENPE, CENPF, CENPO,
CEP85, CHEK2, CHML, CKS2, CLDN14, CLDN4, CLEC10A, DBF4, DEPDC1, DLEU2, DLGAP5, DNMT3B, ELSPBP1, EN2, EPHA4, FBXL2, GABPA, GBX2, GPSM2, GRPR, GRWD1, H2AC11, HJURP, HMGB3, HMMR,
IL24, IPPK, KIF11, KIF14, KIF20A, KIF20B, KIF23, KIF2C, KIF4A, LOC202181, MFSD12, MOCS3, MPP3, NCF2, NDC80, NOTCH1, OTUB2, PAGR1, PAK3, PBLD, PIMREG, PLK1, POLDIP2, PRC1, PRR3,
PSRC1, RAB11FIP3, RHOB, SCARA3, SCML2, SETBP1, SLC29A2, SLC29A3, SLITRK5, SPC25, SRSF3, ST6GALNAC5, TAGLN, TBC1D31, TGFBI, TINF2, TPX2, TUBA3C, USP27X, VPS35L, WDR4, ZBTB44, ZNF165, ZNF180, ZXDC

Set: 0173570-0000-7389
